Gene set: BRD-A19500257_geldanamycin_OV7_6.0_h_10.0_um
Species: Homo sapiens
Database: Harmonizome dataset LINCS L1000 CMAP Signatures of Differentially Expressed Genes for Small Molecules
Set type: small molecule perturbation
Association: gene-small molecule associations by differential expression of gene following small molecule perturbation
Measurement: gene expression by L1000 assay

Increased expression (82):
1060P11.3, ABAT, ASNS, ASS1, ATF4, ATF5, ATP2A2, BAG3, BCHE, CARS1, CBLB, CBS, CCND2, CDK2AP2, CEBPD, CHAC1, CHI3L1, CKAP4, CLIC4, COL15A1, COL3A1, CPD, CPE, CREB3L2, CRELD2,
DDIT3, DEFB1, DNAJB9, EGFL6, FGB, FTH1, GAB2, GAL, GARS1, GFPT1, GUSBP11, H2BC8, HERPUD1, HMOX1, HSP90B1, HSPA1A, HSPA5, HSPA8, HYOU1, IGHM, IGKC, IGKV1-5, IGKV4-1, IGLV2-23, IGLV3-19,
INHBE, KCNH2, LBP, MANF, MAOB, MAP7, ME1, MS4A3, MT1M, NIBAN1, NKX2-2, OLFML3, PDIA3, PDIA4, PDIA6, PHGDH, PRG2, PSAT1, QPRT, RAD9A, RGCC, RPL10, S100P, SCRG1, SDF2L1,
SEL1L, SLC35B1, SSR4, TCEAL9, TDO2, TSKU, WARS1

Decreased expression (76):
ACP5, ADH1B, ALDH1A3, ALDH3A2, APOLD1, ARL4C, BIRC3, C6orf62, CAV1, CAVIN2, CCL2, CCL8, CCN1, CD24, CD47, CD59, CD9, CDKN1A, CEACAM6, CTSS, CXADR, DCPH1, DUSP6, EGR3, EMP3,
EPS8, ETV1, FOSB, FOSL1, FUCA1, FZD7, G3BP1, GPNMB, HLF, IER3, IFI44L, IRS1, KLF2, KRT15, LEF1, LGR5, LHFPL6, LY96, MAFB, MET, MID1, MKNK1, MMD, MMP7, NRIP1,
NRN1, PALLD, PHLDA1, PHLDA2, PLS1, PPP2R5E, PTGER4, RAB38, SDC2, SH3BP4, SMAD3, SMS, SPARC, SPRY2, STOM, THBS1, TIPARP, TLR4, TM4SF1, TMEM123, TNC, TOX3, TSPAN4, VSNL1, YWHAZ,
ZNF586
